# LARP1B

Organism: Homo sapiens
Source: CM4AI KOLF21J CRISPRi Gene Perturbation Atlas, Harmonizome

Up-regulated genes (212):
NPAS4, FRMD4B, APOH, GSG1, SUSD2, SPOCD1, PLA2G4D, SPATA6, SLC39A5, MFAP5, CFAP126, STYXL2, TAL2, PCDHA7, GOLGA6L4, PLIN1, TEX38, GPAT3, CDHR5, IHO1, ABI3, SLC26A7, PSG9, NMBR, TMEM192,
LY96, NR4A2, RARRES2, PGM5, OPRL1, TMEM184A, BCR, ZMIZ2, NPPA, DYTN, TPPP, CPB2, SHBG, HLF, PRC1, RABGGTA, FABP9, DMP1, THAP1, RHEX, FBXO4, ZNF575, PAGE4, PEX19, C1QTNF1,
PSORS1C2, SLC66A2, P2RX3, PHACTR1, COL19A1, BFAR, HBB, PRSS35, PECAM1, ERICH6B, ACTR3C, PRSS41, TPTE2, AQP3, ALAS2, DRC12, RNF115, GMFG, VASH1, ALDH1L1, KLK5, CEP295NL, LRRIQ3, SLC14A1, GPR62,
ALOXE3, NINJ2, NICOL1, EVPLL, MEIS1, ZNF555, VXN, RXYLT1, GASK1B, DUSP26, PNLIPRP3, MAPK11, COL15A1, SLC9B2, COMMD9, TYW1B, GPR20, HNRNPH3, STEAP4, SPPL3, BCL2A1, C10orf67, RGS22, FAM181B, EIF1B,
CALML6, MAP3K19, ARL5C, APBB1IP, EIF4G3, CNR2, CYP3A43, ACP7, C9, ENGASE, KCNJ1, NOP16, OR10A4, IGSF22, CNOT10, LAMC2, SPAG4, MYMK, C1GALT1C1L, CORO6, ITGB7, CACNG8, SCARA5, SERPINB5, RGS11,
TBXA2R, CAPS, FAM178B, AGR3, ST8SIA4, PDIA4, CHRNA1, BAIAP3, S100A2, H3C13, MAP3K5, CSNK2A2, CLDN14, TOP3A, CH25H, TRPM8, CCR6, CELF6, ZC3H11D, CHRD, TEX53, EDF1, RHCG, TRIM15, C2orf80,
IFT70B, FAT1, XK, C11orf97, C3orf80, TMEM108, IRAG2, CLUL1, FAM151A, CCL27, MSX1, HIGD1C, IL10RA, S1PR2, MTNR1B, NDST4, GCKR, H3-5, CFAP184, KCNK10, TBX15, SOX14, MAB21L1, RGS7, RNF183,
ALDH1A2, TBC1D28, PDYN, ABLIM2, CSPG4, SLC22A6, CST1, DUXB, SLC22A1, DEGS2, PGA5, CLINT1, SLC34A1, IL32, TPRX1, CFC1, CBLN3, C11orf87, SLC25A41, ITGA11, TEX48, NOB1, FZD5, SBNO2, LBHD1,
H2BC3, RALGAPB, GNA12, TOMT, FAM221B, HCRT, NAT16, MRTO4, ING4, INSM1, SLC38A3, DNAJC27
